BRD-K74931283_-666_HT29_6.0_h_10.0_um
Homo sapiens, Harmonizome dataset LINCS L1000 CMAP Signatures of Differentially Expressed Genes for Small Molecules

Set type: small molecule perturbation
Association: gene-small molecule associations by differential expression of gene following small molecule perturbation
Measurement: gene expression by L1000 assay

Increased expression (7):
FKBP11 XBP1 FOLR1 UGCG CELF2 DAPK1 DDIT4

Decreased expression (14):
1060P11.3, ARNT2, CAV1, CD40, CD44, CNN1, FGFR2, GJA1, H1-2, LEF1, LPAR6, NEFH, OLFM4, TMEM158
